Set: AMT
Species: Homo sapiens
Database: Harmonizome dataset CM4AI KOLF21J CRISPRi Gene Perturbation Atlas
Description: aminomethyltransferase. This gene encodes one of four critical components of the glycine cleavage system. Mutations in this gene have been associated with glycine encephalopathy. Multiple transcript variants encoding different isoforms have been found for this gene. [provided by RefSeq, Sep 2011] (NCBI Entrez Gene Database, 275)
Set type: gene perturbation
Association: gene-gene perturbation associations by differential expression of gene A following perturbation of gene B
Measurement: gene expression by RNA-seq

Increased expression (202):
PADI4 PAX5 TPTE2 PRELP DHRS9 HLF APOBEC3A SNAI2 NBPF10 CLRN2 MNX1 GATA5 CXCL1 GOLGA6L4 WFDC6 TMEM275 CPHXL2 CASQ1 B3GNT8 STK31 VTCN1 CNGB1 KLHL35 KLF14 OR5H2
GABRB2 FPR1 PARP3 PRB1 RAET1G SPOCK2 ARHGDIB SBK3 GUCA1C NDRG1 SLC6A7 GPR26 C19orf67 MUSK ASB10 CEP295NL OLIG2 PLCH2 VTN OSGIN1 SLC35G5 CX3CL1 CD19 KLRK1 ADGRE3
SPINK6 VWA5B2 CARD18 SPINT3 LOC107986837 ARSL STYXL2 MYH6 KRT86 SPRR2A FMO2 PKD2L1 FOXN4 PLAAT2 RTL5 AKR1C8 COXFA4L2 HSFX4 EXOC1L REELD1 C20orf204 TMEM238L ACP7 AKAIN1 KLB
PAPOLB TBX10 IDO2 ARHGAP9 OLAH DLK2 FAM43B PTGDR2 IRF8 CLDN2 TLR7 HSPB6 CREB3L3 FAM228A MS4A5 DYNAP LTA OPN5 NELFCD PIWIL3 OR2L2 TMEM95 LYNX1 ITGAX TEKT1
TEKT5 MAB21L3 CALHM3 IL21R ARR3 S100A14 FATE1 TNR EFCAB3 TRIM50 KCNA6 ZSCAN4 NPPA SPRN AOC3 CYP26B1 THBD CXCL13 ART1 MZB1 OR52N2 MB SLC17A3 SCHIP1 ALOX12B
FAM151A PCDHAC1 MYH7B TMEM31 DLX2 SPHKAP ZC3H12D PRPH C20orf144 AMER3 PRG2 ARGFX EPHB3 SPAG8 TGM3 ADAM29 SPDYE2B LOC102724877 FAM81B IRX1 TPRX1 FCAR CCDC166 GYS2 TDO2
CNDP1 PRR22 HHIPL2 KCNJ11 PATE1 TNS4 CX3CR1 DUSP13B SCN2A EFNB1 ATP2C2 HMGXB4 CNOT10 MOCS1 UNC119B DDX55 LCAT NELL1 PZP PDZD8 YY2 NIPAL4 TSPAN7 PKN2 ITSN2
STK10 TMEM121B CSPP1 PGGT1B BATF2 TNS1-AS1 CD200R1 FBXL4 THEM4 SPTBN4 MTURN DLGAP1 PGBD5 TMEM266 PNMA1 ADARB2 TNPO1 WASHC2C SPRY1 CIMAP3 SLC17A9 SPPL3 CANX EIF4ENIF1 PTPRU
OR3A2 FAM111B

Decreased expression (108):
- DUSP2 (dual specificity phosphatase 2)
- CNR1 (cannabinoid receptor 1)
- TNS2 (tensin 2)
- TFF3 (trefoil factor 3)
- FGF20 (fibroblast growth factor 20)
- RNF112 (ring finger protein 112)
- AIFM3 (AIF family member 3)
- CERS3 (ceramide synthase 3)
- C1orf53 (chromosome 1 open reading frame 53)
- RARG (retinoic acid receptor gamma)
- DTX4 (deltex E3 ubiquitin ligase 4)
- SELENOI (selenoprotein I)
- PEDS1 (plasmanylethanolamine desaturase 1)
- ZFAND2A (zinc finger AN1-type containing 2A)
- NCALD (neurocalcin delta)
- SRSF6 (serine and arginine rich splicing factor 6)
- USH1C (USH1 protein network component harmonin)
- LRRC66 (leucine rich repeat containing 66)
- TCEA3 (transcription elongation factor A3)
- NKX3-1 (NK3 homeobox 1)
- IL1R1 (interleukin 1 receptor type 1)
- RSPH1 (radial spoke head component 1)
- DAND5 (DAN domain BMP antagonist family member 5)
- SAA4 (serum amyloid A4, constitutive)
- TMIE (transmembrane inner ear)
- PADI2 (peptidyl arginine deiminase 2)
- IRF4 (interferon regulatory factor 4)
- PDE6C (phosphodiesterase 6C)
- ZNF804A (zinc finger protein 804A)
- TLDC2 (TBC/LysM-associated domain containing 2)
- EFCAB5 (EF-hand calcium binding domain 5)
- ENTPD8 (ectonucleoside triphosphate diphosphohydrolase 8)
- OPRM1 (opioid receptor mu 1)
- AMN (amnion associated transmembrane protein)
- CCDC170 (coiled-coil domain containing 170)
- HLA-G (major histocompatibility complex, class I, G)
- CREG2 (cellular repressor of E1A stimulated genes 2)
- CNR2 (cannabinoid receptor 2)
- SLC11A1 (solute carrier family 11 member 1)
- GBX1 (gastrulation brain homeobox 1)
- ABO (ABO, alpha 1-3-N-acetylgalactosaminyltransferase and alpha 1-3-galactosyltransferase)
- IL19 (interleukin 19)
- DUSP14 (dual specificity phosphatase 14)
- CLVS2 (clavesin 2)
- KLK8 (kallikrein related peptidase 8)
- ST6GALNAC3 (ST6 N-acetylgalactosaminide alpha-2,6-sialyltransferase 3)
- GIPR (gastric inhibitory polypeptide receptor)
- CSTPP1 (centriolar satellite-associated tubulin polyglutamylase complex regulator 1)
- METTL24 (methyltransferase like 24)
- MYL5 (myosin light chain 5)
- COL8A2 (collagen type VIII alpha 2 chain)
- CDKL4 (cyclin dependent kinase like 4)
- NOP16 (NOP16 nucleolar protein)
- DCHS1 (dachsous cadherin-related 1)
- PAFAH1B2 (platelet activating factor acetylhydrolase 1b catalytic subunit 2)
- ZSCAN26 (zinc finger and SCAN domain containing 26)
- SPAG9 (sperm associated antigen 9)
- HSD17B6 (hydroxysteroid 17-beta dehydrogenase 6)
- DNAJC15 (DnaJ heat shock protein family (Hsp40) member C15)
- COL1A1 (collagen type I alpha 1 chain)
- RIPK4 (receptor interacting serine/threonine kinase 4)
- BLTP2 (bridge-like lipid transfer protein family member 2)
- TAGLN3 (transgelin 3)
- OCLN (occludin)
- USP30 (ubiquitin specific peptidase 30)
- CDC42BPB (CDC42 binding protein kinase beta)
- SMPD4 (sphingomyelin phosphodiesterase 4)
- DNAAF3 (dynein axonemal assembly factor 3)
- PLEKHG4 (pleckstrin homology and RhoGEF domain containing G4)
- SNPH (syntaphilin)
- ARNT (aryl hydrocarbon receptor nuclear translocator)
- PHF3 (PHD finger protein 3)
- NDUFA1 (NADH:ubiquinone oxidoreductase subunit A1)
- SCART1 (scavenger receptor family member expressed on T cells 1)
- FOXO6 (forkhead box O6)
- NDFIP1 (Nedd4 family interacting protein 1)
- BCL2L14 (BCL2 like 14)
- SOD3 (superoxide dismutase 3)
- CRYBA4 (crystallin beta A4)
- RPAIN (RPA interacting protein)
- TMEM59L (transmembrane protein 59 like)
- LIME1 (Lck interacting transmembrane adaptor 1)
- PLXND1 (plexin D1)
- CDK3 (cyclin dependent kinase 3)
- MBD2 (methyl-CpG binding domain protein 2)
- PIM3 (Pim-3 proto-oncogene, serine/threonine kinase)
- FDXACB1 (ferredoxin-fold anticodon binding domain containing 1)
- HDDC2 (HD domain containing 2)
- PPP1R12A (protein phosphatase 1 regulatory subunit 12A)
- PTDSS1 (phosphatidylserine synthase 1)
- ZBTB6 (zinc finger and BTB domain containing 6)
- PFKM (phosphofructokinase, muscle)
- IGLON5 (IgLON family member 5)
- PYROXD2 (pyridine nucleotide-disulphide oxidoreductase domain 2)
- SLC38A6 (solute carrier family 38 member 6)
- RNF141 (ring finger protein 141)
- MESD (mesoderm development LRP chaperone)
- AKIRIN2 (akirin 2)
- MGST1 (microsomal glutathione S-transferase 1)
- FSIP1 (fibrous sheath interacting protein 1)
- TST (thiosulfate sulfurtransferase)
- SPART (spartin)
- FUCA1 (alpha-L-fucosidase 1)
- DSN1 (DSN1 component of MIS12 kinetochore complex)
- RPL9 (ribosomal protein L9)
- SH3BGR (SH3 domain binding glutamate rich protein)
- CD2AP (CD2 associated protein)
- HUS1 (HUS1 checkpoint clamp component)
